Gene list: CPC017 A375 6H-ikk 16-10.0
Species: Homo sapiens
Database: Enrichr library LINCS L1000 Chem Pert
Set type: genes differentially expressed after treatment with a drug or compound
Resource: https://clue.io/

Up-regulated or higher (43):
- ANP32A (acidic nuclear phosphoprotein 32 family member A)
- APOE (apolipoprotein E)
- APRT (adenine phosphoribosyltransferase)
- ARSD (arylsulfatase D)
- C5 (complement C5)
- CCHCR1 (coiled-coil alpha-helical rod protein 1)
- CCNC (cyclin C)
- CDK16 (cyclin dependent kinase 16)
- CDT1 (chromatin licensing and DNA replication factor 1)
- CDX1 (caudal type homeobox 1)
- COX7A2 (cytochrome c oxidase subunit 7A2)
- CPA2 (carboxypeptidase A2)
- CRTC3 (CREB regulated transcription coactivator 3)
- CRY2 (cryptochrome circadian regulator 2)
- DECR2 (2,4-dienoyl-CoA reductase 2)
- DTNA (dystrobrevin alpha)
- GOLPH3L (golgi phosphoprotein 3 like)
- HAVCR1 (hepatitis A virus cellular receptor 1)
- HFE (homeostatic iron regulator)
- HUS1 (HUS1 checkpoint clamp component)
- IGFBP1 (insulin like growth factor binding protein 1)
- INTS9 (integrator complex subunit 9)
- ITCH (itchy E3 ubiquitin protein ligase)
- KCNK1 (potassium two pore domain channel subfamily K member 1)
- KDM3A (lysine demethylase 3A)
- LIN7A (lin-7 cell polarity scaffold A)
- MAP4K5 (mitogen-activated protein kinase kinase kinase kinase 5)
- NCR1 (natural cytotoxicity triggering receptor 1)
- NOTCH1 (notch receptor 1)
- NR2E3 (nuclear receptor subfamily 2 group E member 3)
- NR4A2 (nuclear receptor subfamily 4 group A member 2)
- NRP1 (neuropilin 1)
- OGFRL1 (opioid growth factor receptor like 1)
- P2RY2 (purinergic receptor P2Y2)
- PNOC (prepronociceptin)
- PPP1R9A (protein phosphatase 1 regulatory subunit 9A)
- PPP2R3C (protein phosphatase 2 regulatory subunit B''gamma)
- PTMA (prothymosin alpha)
- PTPRC (protein tyrosine phosphatase receptor type C)
- PVR (PVR cell adhesion molecule)
- RNF19A (ring finger protein 19A, RBR E3 ubiquitin protein ligase)
- TAOK2 (TAO kinase 2)
- TAX1BP1 (Tax1 binding protein 1)

Down-regulated or lower (94):
- ABCA6 (ATP binding cassette subfamily A member 6)
- ABHD2 (abhydrolase domain containing 2, acylglycerol lipase)
- ACOT7 (acyl-CoA thioesterase 7)
- AK2 (adenylate kinase 2)
- AKT1 (AKT serine/threonine kinase 1)
- ALG12 (ALG12 alpha-1,6-mannosyltransferase)
- ALX3 (ALX homeobox 3)
- AMDHD2 (amidohydrolase domain containing 2)
- AOX1 (aldehyde oxidase 1)
- APEH (acylaminoacyl-peptide hydrolase)
- APOBR (apolipoprotein B receptor)
- APOC1 (apolipoprotein C1)
- APPBP2 (amyloid beta precursor protein binding protein 2)
- ARFIP2 (ARF interacting protein 2)
- ARHGAP25 (Rho GTPase activating protein 25)
- ASIC2 (acid sensing ion channel subunit 2)
- ATP6V1D (ATPase H+ transporting V1 subunit D)
- ATXN7L1 (ataxin 7 like 1)
- B3GALT1 (beta-1,3-galactosyltransferase 1)
- BAG4 (BAG cochaperone 4)
- BCAT2 (branched chain amino acid transaminase 2)
- BET1 (Bet1 golgi vesicular membrane trafficking protein)
- BLK (BLK proto-oncogene, Src family tyrosine kinase)
- BOP1 (BOP1 ribosomal biogenesis factor)
- C11orf71 (chromosome 11 open reading frame 71)
- CALM1 (calmodulin 1)
- CALU (calumenin)
- CAPN10 (calpain 10)
- CARMIL1 (capping protein regulator and myosin 1 linker 1)
- CCDC59 (coiled-coil domain containing 59)
- CCL17 (C-C motif chemokine ligand 17)
- CCL5 (C-C motif chemokine ligand 5)
- CCR9 (C-C motif chemokine receptor 9)
- CD6 (CD6 molecule)
- CDC14B (cell division cycle 14B)
- CDKN2D (cyclin dependent kinase inhibitor 2D)
- CENPC (centromere protein C)
- CHL1 (cell adhesion molecule L1 like)
- COL10A1 (collagen type X alpha 1 chain)
- CPNE6 (copine 6)
- CREM (cAMP responsive element modulator)
- CTSE (cathepsin E)
- DCHS1 (dachsous cadherin-related 1)
- DDR1 (discoidin domain receptor tyrosine kinase 1)
- DNAJC4 (DnaJ heat shock protein family (Hsp40) member C4)
- DPT (dermatopontin)
- EHMT1 (euchromatic histone lysine methyltransferase 1)
- EIF2B3 (eukaryotic translation initiation factor 2B subunit gamma)
- EML3 (EMAP like 3)
- ENPP1 (ectonucleotide pyrophosphatase/phosphodiesterase 1)
- EPS8 (EGFR pathway substrate 8, signaling adaptor)
- FAM149B1 (family with sequence similarity 149 member B1)
- FAM153A (family with sequence similarity 153 member A)
- FDFT1 (farnesyl-diphosphate farnesyltransferase 1)
- FEV (FEV transcription factor, ETS family member)
- FEZ2 (fasciculation and elongation protein zeta 2)
- FGA (fibrinogen alpha chain)
- FN1 (fibronectin 1)
- GCAT (glycine C-acetyltransferase)
- GJB3 (gap junction protein beta 3)
- GYG2 (glycogenin 2)
- HLA-DMA (major histocompatibility complex, class II, DM alpha)
- HSPH1 (heat shock protein family H (Hsp110) member 1)
- IGHM (immunoglobulin heavy constant mu)
- ITGB3 (integrin subunit beta 3)
- KAT7 (lysine acetyltransferase 7)
- KHDRBS3 (KH RNA binding domain containing, signal transduction associated 3)
- LINC01565 (long independently transcribed non-coding RNA 1565)
- LRP3 (LDL receptor related protein 3)
- MAPKAPK5 (MAPK activated protein kinase 5)
- MELK (maternal embryonic leucine zipper kinase)
- NCK2 (NCK adaptor protein 2)
- NPBWR2 (neuropeptides B and W receptor 2)
- NR2F6 (nuclear receptor subfamily 2 group F member 6)
- NRAS (NRAS proto-oncogene, GTPase)
- PMPCA (peptidase, mitochondrial processing subunit alpha)
- POP4 (POP4 ribonuclease P/MRP subunit)
- PPIL2 (peptidylprolyl isomerase like 2)
- PRCP (prolylcarboxypeptidase)
- PRKAR1B (protein kinase cAMP-dependent type I regulatory subunit beta)
- PRY (PTPN13 like Y-linked)
- PTPN21 (protein tyrosine phosphatase non-receptor type 21)
- PUF60 (poly(U) binding splicing factor 60)
- PYGL (glycogen phosphorylase L)
- RACK1 (receptor for activated C kinase 1)
- RUVBL1 (RuvB like AAA ATPase 1)
- SH3BP5 (SH3 domain binding protein 5)
- SKIC2 (SKI2 subunit of superkiller complex)
- ST3GAL6 (ST3 beta-galactoside alpha-2,3-sialyltransferase 6)
- TM9SF3 (transmembrane 9 superfamily member 3)
- TMEM230 (transmembrane protein 230)
- TRIB1 (tribbles pseudokinase 1)
- UBE2J1 (ubiquitin conjugating enzyme E2 J1)
- ZNF586 (zinc finger protein 586)
